Organism: Homo sapiens
Source: Harmonizome dataset Carcinogenome Chemical Perturbation Carcinogenicity Signatures
Set type: small molecule perturbation
Association: gene-small molecule perturbation associations by differential expression of gene following small molecule perturbation
Measurement: gene expression by L1000 assay

Increased expression (25):
MAPKAPK5 CDPF1 EVL NR1H2 ATP11B MAP7 RRS1 PTK2 COQ8A TIAM1 SHB SNX7 LCN2 NFATC4 CHN1 SRC IFT20 MTHFD2 SRSF9 IMPACT GCN1 CEBPD ADGRE5 DDX42 GATA2

Decreased expression (34):
TM9SF3, PCNA, IARS2, ADI1, PPP2R3C, DNAJA3, FGFR4, SLC35F2, ST6GALNAC2, SLC7A5, OXA1L, GNAS, RBM15B, MAPK13, ALDH7A1, MAP4K4, DHRS7, EIF5, RNF167, DEPDC5, CCNH, PEG10, ITGB1BP1, MAT2B, SNCA,
WBP1L, RMI1, MPHOSPH6, TRAPPC6A, KCNC1, KIFC1, DHTKD1, ADPRH, WNT10B

Gene list: CRCGN011_HEPG2_24H:L19
retrorsine 19.35 um perturbation at 24 h in HEPG2 (Carcinogenome)
